LJP006 HA1E 24H-torin-1-1.11
Homo sapiens, Enrichr library LINCS L1000 Chem Pert

Set type: genes differentially expressed after treatment with a drug or compound
Resource: https://clue.io/

Up-regulated or higher (119):
HSD17B11, SWAP70, MMP11, IRS1, FAP, TWIST1, SLC6A15, SOX11, MAFF, CCNA1, SYNE2, ID4, TPP1, PLA2G7, SULF1, NETO2, GALC, SLC25A6, TGFB1I1, PRKCSH, ANK3, PPP1R15A, CEP57, CCNB1IP1, RGS10,
CTSK, TCEA2, QARS, CLTA, DSP, CD200, EIF3D, ARID5B, DYNC1H1, DYNC2H1, PTEN, FARP1, IGBP1, N4BP2L1, ANKRD36B, CCND1, SAT1, MYC, PGLS, EDN1, HSD17B2, PHC1, RPL36, EMP1, DUSP4,
ABHD11, EIF3F, CAST, PLAU, IMPDH2, GGA1, CLMN, HOPX, TCF7L2, IRS2, SNCA, HEBP1, RPL10, NSUN5P1, EPCAM, CYBRD1, GSDMB, LTA4H, CD55, ACTA2, INHBA, DUSP6, GUSB, INPP4B, MMP1,
MGLL, KCNN4, EIF3G, LETMD1, MMP7, ETHE1, ANXA1, VPS51, HES1, CLDN3, EIF3L, HDAC9, ZIC1, LINC00342, HMGA2, FAR2, TDRD12, CIRBP, CRIP1, GADD45B, CAMLG, HAUS4, STX1A, CSNK2A2, GPNMB,
H2AC25, TMSB15A, NOP53, SQSTM1, MMP2, CD44, AHCY, CYTH1, EZH1, SNHG32, RFNG, MTA1, MUTYH, PTPRO, POSTN, ADGRG6, WDR13, ID1, TMEM158

Down-regulated or lower (113):
ABAT, ACSL3, ADGRG1, ADI1, AGT, AK4, AKR1B10, ALDOC, AMMECR1, AOC1, ARF4, ASNS, ATP1B1, ATP6V0E1, AURKA, BAG2, BCAT1, BNIP3, BST2, C7, CA12, CALU, CCL2, CCND3, CD58,
CTSC, CTSZ, CYP51A1, DBI, DDIT4, DHCR24, DHCR7, ELL2, ENO1, EPHX1, FAM162A, FKBP11, FKBP14, G3BP2, GALNT2, GCLM, GLIPR1, GSTM3, HMGCR, HMGCS1, HSPA5, HSPB8, ICAM1, IDI1, IGFBP2,
INSIG1, KCNH2, KDELR2, KDELR3, LAPTM4B, LDLR, LRIG1, LRRC59, MAGED1, MALL, MAOB, MATN2, ME1, MLLT11, MSMO1, MYCBP, NAT1, P4HA1, P4HA2, PCOLCE2, PDIA6, PDZK1, PGK1, PGM1, PHGDH,
PIK3R1, PKM, PLOD1, PLOD2, PON2, PPP1R3C, PRDX2, PSAT1, QPRT, RCAN1, SCARB1, SCD, SEC24A, SEC24D, SELENOT, SIAH2, SLC16A3, SLC2A1, SLC31A1, SLC39A14, SLC39A8, SLC7A5, SORD, SQLE, SRPRB,
SSR1, SUB1, SYNCRIP, TFRC, TIMM17A, TNC, TNFAIP3, TNS1, TSLIG3A, UCHL3, UGDH, VDAC1, ZC3HAV1
